Organism: Homo sapiens
Source: Harmonizome dataset CM4AI KOLF21J CRISPRi Gene Perturbation Atlas
Set type: gene perturbation
Association: gene-gene perturbation associations by differential expression of gene A following perturbation of gene B
Measurement: gene expression by RNA-seq

Increased expression (264):
FOXD1, CLEC12A, RNF214, LCE1B, CHRND, SPAM1, TXNDC8, TRIM15, CD160, BTLA, HES7, NCF1, CASP5, PDE6G, LILRA6, CD93, LIPC, PYCR1, OR2A25, ERAS, FAM153A, FAM3D, SLC22A14, MYT1L, GJA1,
XPNPEP2, UPK3A, ABCC9, SLC25A45, OR2AG2, LMO2, SYCE3, COPZ2, S100A2, GNRH1, SPINK13, LRRC61, CYP26A1, BMP3, CPLX3, ITGB1BP2, KIAA1191, TMC2, RLN1, KCNIP2, LCN10, OR2J3, ARHGAP36, FNDC7, ADH1A,
OPRL1, LYNX1, TRAT1, UBE2U, PTGER3, TDRD9, ZSCAN22, LRRC10B, ETV7, OAS3, SPMIP10, FLACC1, RTL5, PLPP4, MATCAP2, MYOCOS, PSPN, SPATS1, CD300LF, ALX4, PNLIPRP1, MYH3, ACER1, MPIG6B, ATP5MGL,
CATSPERZ, AGA-DT, LINC02560, C8orf90, CIMAP1B, CCDC194, NPIPB12, CD8B2, SMIM45, H3C14, SMIM31, H2AC7, LY6L, PLCZ1, TBC1D3L, TMPRSS6, GSC, S100G, RARS2, KCNT1, DNASE2B, ZIC4, LRIT3, SPMAP1, CCDC17,
PCDHB15, MAP1LC3C, PTPRC, RGS22, MTMR11, ALG10B, TMPRSS5, TMPRSS4, TMEM40, IMPG1, MAGIX, GATA4, CLEC6A, MROH5, CCDC42, PMP22, PABPC1L2B, ARHGAP17, PRB2, LDHC, PSG3, HTR1B, ANKRD53, AURKC, CRYBA4,
APOB, ITGB2, FNDC1, KCNK9, PABPN1L, ACE, RORA, ZNF471, PRSS33, FCRL4, C9orf50, PRAM1, ANKRD33, NIM1K, ANKRD37, IL12B, LIG3, RSAD2, RELN, KLK7, ADAM8, CD53, TAF7L, ZCCHC18, PPP1R14C,
FAM209B, DRD2, DRD5, BCO1, IL21R, PATE4, PRKD3, IGF1, NTF4, C20orf144, C11orf96, KLK14, CXCR6, GET4, F11, TAS2R50, ANKFN1, CLEC1A, CSNK2A3, RNASE6, IL23A, SCIN, SPDEF, ZC2HC1B, ACADL,
ADRA2A, NPY2R, CLEC2L, IRX4, ERAP2, GOLGA8N, CHRNB4, MYL3, KCNU1, CFAP58, GBA3, GAD1, ZNF804A, STAP1, OR6J1, RAMP3, MS4A12, SFTA2, RGPD5, CCNO, SLC34A3, RIN1, ALLC, TSPAN16, GRAPL,
MYADML2, CD86, LAMP5, PLA2G2A, C4orf33, CASQ1, ASCL2, GALNT9, CDCP2, MEIS1, KCNK15, NTNG2, MST1R, PPP1R3E, CYP3A43, CETN3, SAMD14, SIGLEC10, SEC16A, POLR2A, ITPRID1, H4C1, PCDHB16, DFFA, CCDC71L,
CAT, RAB8B, MAP7, TRIM34, CHST9, MLX, DIAPH1, GASK1A, CEP70, GAN, NR6A1, HEBP2, GARNL3, DDX50, PLEKHF2, RNLS, STARD4, UBE2D3, MALL, ZNF518B, LRP12, MED7, KLHDC9, CEP89, ISM1,
FBXO27, NBDY, ZNF214, TRIM69, IL13RA1, SLU7, ZFP42, RPS20, SMAD1, DTX3L, H2AC21, LYPD3, COMT, ZNF697

Decreased expression (143):
- AKAP3 (A-kinase anchoring protein 3)
- NUDT10 (nudix hydrolase 10)
- TUSC1 (tumor suppressor candidate 1)
- HIPK4 (homeodomain interacting protein kinase 4)
- SLC44A4 (solute carrier family 44 member 4)
- CHRNG (cholinergic receptor nicotinic gamma subunit)
- HARBI1 (harbinger transposase derived 1)
- DGKQ (diacylglycerol kinase theta)
- MAFB (MAF bZIP transcription factor B)
- DEF6 (DEF6 guanine nucleotide exchange factor)
- PRDX6 (peroxiredoxin 6)
- TEP1 (telomerase associated protein 1)
- CCDC160 (coiled-coil domain containing 160)
- GXYLT1 (glucoside xylosyltransferase 1)
- WBP2NL (WBP2 N-terminal like)
- SEMA7A (semaphorin 7A (JohnMiltonHagen blood group))
- IFI6 (interferon alpha inducible protein 6)
- PNPLA2 (patatin like domain 2, triacylglycerol lipase)
- FUCA1 (alpha-L-fucosidase 1)
- DNAJC3 (DnaJ heat shock protein family (Hsp40) member C3)
- GDA (guanine deaminase)
- CLDN1 (claudin 1)
- SERTAD4 (SERTA domain containing 4)
- CACNA1I (calcium voltage-gated channel subunit alpha1 I)
- PRRG2 (proline rich and Gla domain 2)
- TRIL (TLR4 interactor with leucine rich repeats)
- EFNA1 (ephrin A1)
- OAF (out at first homolog)
- EXOC3L2 (exocyst complex component 3 like 2)
- FGF20 (fibroblast growth factor 20)
- SLC39A4 (solute carrier family 39 member 4)
- SHC4 (SHC adaptor protein 4)
- C9orf153 (chromosome 9 open reading frame 153)
- ADAMTS8 (ADAM metallopeptidase with thrombospondin type 1 motif 8)
- ABHD14B (abhydrolase domain containing 14B)
- ABCA12 (ATP binding cassette subfamily A member 12)
- OXSM (3-oxoacyl-ACP synthase, mitochondrial)
- INHA (inhibin subunit alpha)
- LAT (linker for activation of T cells)
- SMIM18 (small integral membrane protein 18)
- ARC (activity regulated cytoskeleton associated protein)
- GLRB (glycine receptor beta)
- CHST11 (carbohydrate sulfotransferase 11)
- GDPD5 (glycerophosphodiester phosphodiesterase domain containing 5)
- SLC25A35 (solute carrier family 25 member 35)
- H3C1 (H3 clustered histone 1)
- RPL36AL (ribosomal protein L36a like)
- CNR1 (cannabinoid receptor 1)
- CFAP90 (cilia and flagella associated protein 90)
- IFT70B (intraflagellar transport 70B)
- NR1D1 (nuclear receptor subfamily 1 group D member 1)
- DXO (decapping exoribonuclease)
- SERPIND1 (serpin family D member 1)
- SOWAHC (sosondowah ankyrin repeat domain family member C)
- STBD1 (starch binding domain 1)
- SYPL2 (synaptophysin like 2)
- ZNF528 (zinc finger protein 528)
- GPR34 (G protein-coupled receptor 34)
- LYG1 (lysozyme g1)
- IGSF22 (immunoglobulin superfamily member 22)
- PHYHIP (phytanoyl-CoA 2-hydroxylase interacting protein)
- GSG1L (GSG1 like)
- ZBTB47 (zinc finger and BTB domain containing 47)
- VTA1 (vesicle trafficking 1)
- UBE2A (ubiquitin conjugating enzyme E2 A)
- CDC40 (cell division cycle 40)
- QRICH1 (glutamine rich 1)
- CTDSP2 (CTD small phosphatase 2)
- BCAT1 (branched chain amino acid transaminase 1)
- MSANTD4 (Myb/SANT DNA binding domain containing 4 with coiled-coils)
- ZNF22 (zinc finger protein 22)
- PNISR (PNN interacting serine and arginine rich protein)
- FEZF1 (FEZ family zinc finger 1)
- FIBP (FGF1 intracellular binding protein)
- SLC10A1 (solute carrier family 10 member 1)
- EMILIN3 (elastin microfibril interfacer 3)
- MYOCD (myocardin)
- SLC26A6 (solute carrier family 26 member 6)
- TMC4 (transmembrane channel like 4)
- CLDN6 (claudin 6)
- FKBP7 (FKBP prolyl isomerase 7)
- NPAS2 (neuronal PAS domain protein 2)
- CHRNA3 (cholinergic receptor nicotinic alpha 3 subunit)
- PRRG4 (proline rich and Gla domain 4)
- RANBP1 (RAN binding protein 1)
- OBSL1 (obscurin like cytoskeletal adaptor 1)
- ELAPOR2 (endosome-lysosome associated apoptosis and autophagy regulator family member 2)
- CIAO1 (cytosolic iron-sulfur assembly component 1)
- METTL6 (methyltransferase 6, tRNA N3-cytidine)
- ZNF266 (zinc finger protein 266)
- SPICP3 (Spi-C transcription factor pseudogene 3)
- DACT1 (dishevelled binding antagonist of beta catenin 1)
- ZNF114 (zinc finger protein 114)
- TMEM268 (transmembrane protein 268)
- TFPT (TCF3 fusion partner)
- HEXB (hexosaminidase subunit beta)
- GRAMD1A (GRAM domain containing 1A)
- CASP8 (caspase 8)
- PPP2R1A (protein phosphatase 2 scaffold subunit Aalpha)
- MPG (N-methylpurine DNA glycosylase)
- BRIP1 (BRCA1 interacting DNA helicase 1)
- MNT (MAX network transcriptional repressor)
- SOX15 (SRY-box transcription factor 15)
- ZFTRAF1 (zinc finger TRAF-type and ring finger containing 1)
- CCL2 (C-C motif chemokine ligand 2)
- POLR3E (RNA polymerase III subunit E)
- TMEM160 (transmembrane protein 160)
- BUB1B-PAK6 (BUB1B-PAK6 readthrough)
- AURKAIP1 (aurora kinase A interacting protein 1)
- SCX (scleraxis bHLH transcription factor)
- OTUB1 (OTU deubiquitinase, ubiquitin aldehyde binding 1)
- PLPPR5 (phospholipid phosphatase related 5)
- CROT (carnitine O-octanoyltransferase)
- DEPDC1 (DEP domain containing 1)
- TEX10 (testis expressed 10)
- ESRP2 (epithelial splicing regulatory protein 2)
- NAPEPLD (N-acyl phosphatidylethanolamine phospholipase D)
- SELENBP1 (selenium binding protein 1)
- CNIH2 (cornichon family AMPA receptor auxiliary protein 2)
- BBS9 (Bardet-Biedl syndrome 9)
- ZNF664 (zinc finger protein 664)
- NUCB2 (nucleobindin 2)
- RTCA (RNA 3'-terminal phosphate cyclase)
- MGLL (monoglyceride lipase)
- RBM6 (RNA binding motif protein 6)
- GRIA1 (glutamate ionotropic receptor AMPA type subunit 1)
- CSNK1G3 (casein kinase 1 gamma 3)
- ARHGAP31 (Rho GTPase activating protein 31)
- CLK3 (CDC like kinase 3)
- FGGY (FGGY carbohydrate kinase domain containing)
- DEGS1 (delta 4-desaturase, sphingolipid 1)
- SLC35F1 (solute carrier family 35 member F1)
- ANTKMT (adenine nucleotide translocase lysine methyltransferase)
- ESPN (espin)
- PLEKHA5 (pleckstrin homology domain containing A5)
- LOC124902694 (uncharacterized LOC124902694)
- TCL1A (TCL1 family AKT coactivator A)
- LEAP2 (liver enriched antimicrobial peptide 2)
- C20orf203 (chromosome 20 open reading frame 203)
- PKLR (pyruvate kinase L/R)
- HSPA9 (heat shock protein family A (Hsp70) member 9)
- ITPRIPL2 (ITPRIP like 2)
- POLE2 (DNA polymerase epsilon 2, accessory subunit)

Gene list: MAT1A
methionine adenosyltransferase I, alpha. This gene catalyzes a two-step reaction that involves the transfer of the adenosyl moiety of ATP to methionine to form S-adenosylmethionine and tripolyphosphate, which is subsequently cleaved to PPi and Pi. S-adenosylmethionine is the source of methyl groups for most biological methylations. The encoded protein is found as a homotetramer (MAT I) or a homodimer (MAT III) whereas a third form, MAT II (gamma), is encoded by the MAT2A gene. Mutations in this gene are associated with methionine adenosyltransferase deficiency. [provided by RefSeq, Jul 2008] (NCBI Entrez Gene Database, 4143)
